Organism: Homo sapiens
Source: Harmonizome dataset LINCS L1000 CMAP CRISPR Knockout Consensus Signatures
Set type: gene perturbation
Association: gene-gene associations by differential expression of gene A following perturbation of gene B
Measurement: gene expression by L1000 assay

Increased expression (250):
MAMLD1, PPP1R13B, MAP7, PSIP1, PCCB, ADIRF, BHLHE41, FOLR1, DHRS2, SLC6A8, DOK5, AKR1C3, GUCY2C, SFTPB, ALDH5A1, INAVA, SKAP2, GUSBP3, SERPINA1, NR4A2, SCGB2A1, CYP4B1, WFDC1, CITED2, TGFBR2,
PRKCZ, KRT5, SLC27A2, UGT2B28, SGK1, S100P, CRLF1, FOXC1, POSTN, DHCR24, TRIM29, MATN2, ST6GALNAC2, NOTCH2NLA, SERPINE2, SCNN1A, PEG3, WSB1, SFTPA2, ACOT13, RASA4, FAM107A, KAZN, HMGB3, TENT5C,
PHIP, EAPP, DRC9, PDGFC, EPHX1, ATP8B1, PERP, CTPS2, TMEM47, ABLIM1, C2CD2, HDDC2, RNASET2, NDNF, PCYOX1, OLIG2, AQP3, HBD, SLC14A1, RPS6KA2, STAP2, PLP1, CXCL12, PLLP, GBA3,
NKX2-1, MTM1, CRIP1, GLDC, DPP4, PFN2, SMARCD3, MSLN, CDKN2C, PHF10, TOB1, AKAP7, PAM, MYO5C, ODC1, APOD, TGFA, DDX11, SEL1L3, ANXA1, ASCL1, NPIPB3, ANKRD6, HOXD1, UQCRH,
CEBPD, SOSTDC1, SPIB, RBBP7, VAMP8, MRS2, PDE4D, MCF2L, SLC16A4, CPE, MS4A3, ALDOA, AKR1C1, AMIGO2, EPAS1, BCAT2, ELANE, EMP2, S100A10, GLRX5, GTF2H3, SELENOP, EPS8, PLEKHB1, SLC15A2,
TXNIP, CCNB2, ITPKB, PNN, CHD7, VPS35, BTF3P11, ING2, ABHD14A, ALDH3A2, COBL, MSMB, SMPDL3A, GOLGA8H, ATP2B4, AKR1C2, MYH11, PRDX6, TNFAIP2, TCEAL2, AK1, NFU1, LGALS2, SLC38A1, CAPRIN2,
H2BC5, SPATA20, DAB2, PLCD1, PITPNC1, SLC41A3, GRAMD2B, HSD17B11, WIF1, KLK11, GSTA1, NECTIN3, HIP1, PHF1, IRX5, RPA3, HEY2, C1QBP, SUCLG2, CD59, MALL, KCNK5, TRIM24, ALDOC, BCAS1,
CCNG1, INSIG1, PHLDA2, NBPF10, CPNE1, BTNL8, TOX, OXA1L, RFTN1, DMAC2L, KRAS, TSPYL1, EML4, ENTREP1, ZNF224, ZSCAN18, COL4A3, BRINP3, ZNF721, SLCO4C1, SLC39A4, ICA1, SCNN1B, ANTKMT, SCAMP1,
TMEM135, KLHDC8A, PHACTR2, ZNF512B, SLC26A2, MS4A12, PTTG1, TFPI, ID4, OPHN1, PNISR, NAA40, CREB3L2, ZNF160, MAPT, IARS2, TMEM187, OSBPL1A, LRRC37A3, ADGRG6, ACE2, NTS, CES3, ABCA3, ABAT,
SLC25A37, ANGPT1, CDC42, NIT2, HS3ST3A1, MPG, IER5, POLR2A, CST3, ZHX2, CLC, GRIK2, FCRL2, ACAT2, ASPA, SOX10, FMR1, PRKCA, ADGRL2, KCNJ16, SALL2, SLC47A1, TCEA1, GALT, VAMP1

Decreased expression (250):
TUBB6, EPHB2, CXCL14, ASPN, CYP1B1, REG3A, GATA3, TGM2, TGFBI, MFAP4, IFI44L, CDC25B, SNAP25, SPON2, CHN2, REG1A, CXCR4, NCKAP1L, AQP9, NETO2, DEGS1, CNN3, SERPINB9, PROM1, CEP15,
IFI6, IFI44, ADO, IGFBP5, MX1, GBA1LP, PID1, IGF2BP3, RETREG1, ACSL1, DACH1, CH25H, GALNT6, DEFA5, GPNMB, LGR5, PTGES, FKBP11, REG1B, SLCO1B3, GBP1, MB, ZFHX4, MMP7, COL5A1,
DEFA6, PACSIN2, MXRA5, HSPA2, COL4A5, MMP12, IGFBP1, SRD5A1, E2F2, SPOCK1, LY6E, C1R, CFB, PDLIM3, GARS1, TNFSF10, SLN, EHHADH, MMP9, PLIN2, SOX11, CD93, ANXA3, KMO, OLFM4,
LRRC15, GUCY1A1, PLA2G2A, ALDH1A2, CCR1, IFI16, APOB, EIF5A, DNAJC12, ATP10D, SYT1, FABP5, EPHB3, DCN, HERC5, SMCO4, MAFB, CARMIL1, HSD11B1, ELK3, DEPP1, PEX11A, ACTN1, ANO1, LCP1,
PFKL, SIRT3, STIMATE, DPYD, LHFPL6, H1-0, AADAC, RAD23B, EGR2, IFI27, MEOX2, COLEC12, IGFBP3, COL14A1, TMEM176B, CD53, TMEM51, NEFM, SORD, TSPYL5, DPT, C1orf54, IL1RN, ADAM12, ALOX5,
C1QTNF3, GNA15, HMOX1, GAS7, RARRES1, PKIA, CDO1, PIEZO1, INHBA, MMP19, IFI30, ASS1, SYBU, BASP1, GEM, ST6GALNAC5, ITGAV, CCL4, LAMB1, RPS4Y1, KIAA0930, IGFBP4, APCS, ITGBL1, KCNK12,
MYB, PRKCB, CYP1A1, MFAP2, TMEM45A, ADH1B, ACTN2, ALCAM, FBXW7, DNTT, CSF1R, SFRP1, CASP1, SAMSN1, IFITM1, NPTN, GOLM1, CEL, BIRC3, IRF7, EMP3, JUNB, MFNG, C5AR1, FBLN1,
MEN1, PSMD3, ALDH1A3, GRB7, COL6A2, NELL2, EPB41L4B, SAP18, RUNX3, TSPAN8, GGH, FGL2, ADGRG2, SMTN, CLEC5A, HPX, PTGER4, CERS6, TDO2, FMOD, MGLL, BCHE, LSP1, NPTX2, KCNJ2,
GSDME, EFNA5, PDLIM5, LGALS9, PDGFRL, INSM1, PENK, ATF3, GPRC5A, TYMP, PLK2, TFF1, FXYD1, TRPA1, CADPS2, PLEKHO1, MYL2, CHI3L1, AKAP11, SLC43A3, PLAGL1, GLCE, SLC12A2, PTPRO, SV2B,
PSAP, ABCC5, FGR, JCHAIN, AMACR, NUAK1, TSPAN14, CISH, AGTR1, TCEAL9, TUT7, GAS2, CRISPLD2, KYNU, OGN, PFKM, OLFM1, NAT1, SERPINB2, CSRP2, PIEZO2, PLOD2, ALB, ITGB2, GNAS

Set: KMT5B
lysine methyltransferase 5B (NCBI Entrez Gene Database, 51111)
Link: https://ncbi.nlm.nih.gov/gene/51111
